Cetraxate-1503 mg/kg in CMC-Rat-Liver-3d
Rattus norvegicus, Enrichr library DrugMatrix

Set type: genes differentially expressed in rat or human cells and tissues after a compound
Resource: https://ntp.niehs.nih.gov/drugmatrix/

Up-regulated or higher (304):
Acaa1b, Acaa2, Acadl, Acox2, Acsl3, Acsm2, Acta2, Actl6a, Actr10, Adamts1, Adamtsl4, Adi1, Adipor2, Adtrp, Ahcy, Ak2, Akr7a3, Amfr, Ang, Apoa1, Apoa5, Apoe, Atf3, Atp5f1d, Atp5mc1,
Atp5mc2, Atp5mc3, Atp5pb, Atp6v0b, Azgp1, Baat, Babam2, Bet1, Bltp1, Bola3, Btf3, Btg2, C18h18orf32, C1h11orf58, C1qbp, C4bpa, Ca3, Canx, Cbr4, Cd63, Cdc50a, Chac1, Chchd3, Chpt1, Cib2,
Cisd1, Clpx, Cmbl, Commd6, Comt, Copa, Copg1, Cops4, Cox18, Cox5a, Cox7b, Cpeb4, Cpt2, Crat, Creld2, Crem, Crot, Csad, Csrp1, Cxcl1, Cycs, Cyp2c22, Cyp2e1, Cyp3a18, Cyp3a23-3a1,
Cyp51, Ddx27, Dio1, Dnajc15, Dnajc3, Dohh, Dph3, Ebpl, Echs1, Eef1b2, Eif2s1, Eif2s2, Ephx1, Ephx2, Erp29, Etfb, Fabp1, Fabp7, Fam98a, Fbxo9, Fgb, Fkbp11, Fos, Fth1, G0s2,
Gadd45a, Gamt, Gbe1, Gc, Gclc, Gclm, Gdf15, Gnpnat1, Gprc5c, Grpel1, Gsta2, Gstt3, Hadh, Hadhb, Hmgcs1, Hprt1, Hrg, Hsd17b12, Hsd17b2, HSD3B, Hspa5, Hspb8, Hspe1, Ibsp, Id2,
Ier2, Ifrd1, Il1a, Immt, Insig2, Itpa, Ivd, Jun, Junb, Kdelr1, Kdelr2, Klf6, Lactb2, Lamtor1, Ldha, Ldhal1, Litaf, LOC302085, LOC685548, Mal2, Manf, Maob, Mdh2, Me1, Mfsd2a,
Mgat2, Mif, Mlycd, Mpst, Mrpl14, Mrpl17, Mrpl27, Mrpl28, Mrpl53, Mrps14, Mrps23, Mrps24, Mrps35, Mrps7, Msrb1, Mterf4, Nae1, Napa, Ndufb11, Ndufb8, Nit2, Nlgn2, Nme1, Nme2, Nop9,
Nr0b2, Nrep, Nsdhl, Nubp1, Nudt7, Ola1, Orm1, Osgin1, P4hb, Pck1, Pdia3, Pdia5, Pdk4, Pfdn1, Pfdn5, Pgcka1, Pgk1, Pgrmc1, Plk2, Pnrc1, Pon1, Pop5, Ppa1, Ppcs, Psma2,
Psma4, Psma5, Psma6, Psmb7, Psmc1, Psmc2, Psmd3, Psmd4, Psph, Rab11a, Rab5if, Rad23b, Ran, Rarres2, Rb1, Rbis, Rcl1, Reep6, Retsat, RGD1561181, RGD1565157, Rgs2, Rida, Rpl10, Rpl10a,
Rpl12, Rpl29, Rpl32, Rpl39, Rps10, Rps11, Rps15, Rps17, Rps19, Rps20, Rps3a, Rps6, Rpsa, Rtcb, Sar1b, Scarb1, Sdf2l1, Sdhd, Sec11a, Sec11c, Selenof, Selenop, Sephs2, Serp1, Serpina3c,
Sigmar1, Slc22a1, Slc22a18, Slc25a20, Slc25a25, Slc25a30, Slc34a2, Slc6a13, Snrnp25, Srm, Stt3b, Suclg1, Sult1e1, Swi5, Tars1, Tent2, Tfam, Tfrc, Timcc, Timm10, Timm23, Tm4sf4, Tmed2, Tmed7, Tmed9,
Tmem147, Tmem14c, Tmem205, Tmem256, Tmem97, Trib1, Tsc22d1, Tsku, Ttn, Tubb4b, Txn1, Txndc12, Tyrobp, Ube2l6, Ubl3, Ubqln1, Ugp2, UGT1A6, Ugt2b15, Uqcrc2, Urah, Uso1, Usp3, Usp5, Vdac2,
Vmp1, Yipf1, Zfp36, Zfp36l1

Down-regulated or lower (296):
Abat, Abcb11, Abcb6, Abcc6, Abhd14b, Acly, Acox1, Acp2, Acsl4, Adh1c, Adhfe1, Adora3, Adprs, Auh, Akap4, Akr1c14, Akr1d1, Alas2, Alb, Alcam, Aldh3a2, Ammecr1l, Anapc5, Aox1, Apcs,
Apoa2, Apoc1, Apoo, Arap1, Arv1, Asgr1, Tat, Atp5f1a, Atp5f1c, Atp5mf, Avpr1a, Banf1, Bckdhb, Bri3, C13h1orf115, C1qa, C1qb, C3, Calm2, Calm3, Capn15, Carhsp1, Cavin3, Ccdc47, Ccl22,
Ccl6, Cd14, Cdh1, Cdo1, Ces1c, Cfi, Chmp5, Churc1, Cideb, Clec4f, Clp1, Cltc, Clu, Cmtr1, Commd5, Cops9, Cp, Cpb2, Cpped1, Creg1, Cth, Ctsf, Ctsl, Cxcl12, Cyb5a,
Cyp1a2, Cyp2c11, Cyp2c6, Cyp2f4, Cyp3a9, Cyp7a1, Dab2ip, Dapk1, Ddc, Dennd5a, Depp1, Dhrs1, Dhtkd1, Diaph1, Dmgdh, Dpys, Dusp11, Dusp2, Dusp7, Dynlt3, Ebp, Ece1, Egfr, Ei24, Eif5,
Enpep, Etf1, F10, Fads1, Fasn, Fbxw5, Fcna, Fetub, Fkbp1a, Fmo3, Fmo5, Foxa3, Ftcd, Gchfr, Gda, Ghdc, Gldc, Glod5, Gls2, Glul, Glyatl2, Gnmt, Grn, Gsap, Gucy1b2,
Haao, Hacl1, Hand1, Hao2, Havcr1, Hdac1, Hmga2, Hmgn1, Hnrnpk, Hnrnpm, Hp, Hsd17b6, Hspa8, Icam1, Idh3g, Il6r, Inhbe, Inmt, Ip6k1, Isca2, Itih3, Kank1, Kat2b, Kcna2, Pnp,
Klkb1, Kynu, Lamp1, Lamp2, Lamtor2, Lamtor4, Lcat, Lhpp, Lipc, LOC120101643, LOC679725, Lypla1, Lypla2, Macrod1, Map2k1, Map2k5, Map4k3, Mat1a, Mbl1, Mgat4b, Mgmt, Mgst1, Mmp2, Mpc1, Mpnd,
Mrps5, Mtarc2, Mxd4, Myh9, Ndufa10l1, Ndufs2, Nherf1, Ninj1, Nipsnap1, Nnt, Nptxr, Nr1h3, Nr1h4, Nr3c1, Nrbp2, Nudt16, Os9, Otc, P2ry2, Pabir1, Pah, Papss2, Park7, Pbld1, Pccb,
Pemt, Perp, Pfkfb1, Pgap6, Phb2, Pigr, Pkdcc, Pkig, Pklr, Plbd2, Plcg1, Plg, Pmpca, Pmvk, Polg2, Pon2, Popdc2, Ppp1r3c, Prdx1, Proc, Prodh1, Prodh2, Prph, Psme2, Ptgr1,
Pttg1ip, Pxmp2, Pyroxd2, R3hdm2, Rab29, Rbp1, Rfc1, RGD1564906, Rnase4, Rnf10, Rps8, Scp2, Sdc2, Sdcbp, Sdf4, Sdhb, Serbp1, Serpina10, Serpina3m, Serpina3n, Serpind1, Serping1, Serpini2, Sft2d2, Slc27a2,
Slc2a2, Slc37a4, Slc38a3, Slc38a4, Slco2b1, Smad5, Smim14, Sod2, Spp2, Sqor, Src, Srd5a1, Stac3, Stard10, Sult1a1, SULT1C1, Tacr1, Tcp1, Tgoln2, Thada, Tm9sf1, Tmem150a, Tmem176a, Tmem53, Tmt1a,
Tollip, Tpcn1, Tpt1, Trappc1, Tsen34, Tst, Ube2v2, Ubr7, Upb1, Uqcrh, Use1, Vdac3, Vkorc1, Vtn, Wbp1l, Wdr83os, Xpo7, Xylb, Ybx3, Zfp189, Zfx
